Gene list: Chlormadinone Acetate-2000 mg/kg in CMC-Rat-Kidney-1d
Species: Rattus norvegicus
Database: Enrichr library DrugMatrix
Set type: genes differentially expressed in rat or human cells and tissues after a compound
Resource: https://ntp.niehs.nih.gov/drugmatrix/

Up-regulated or higher (315):
Abcb6 Abcc4 Acaa1b Acadl Acadvl Acp2 Acsm2 Acss2 Add3 Adi1 Adnp Adora3 Afg3l2 Akr7a3 Alad Alb Ankmy2 Anp32a Anpep Anxa1 Apoa1 Apoa2 Apoc1 Apoe Atp2b1
Atp5po Babam2 Baz1b Bckdhb Bdh2 Bnip3l Bola1 Brox Bsg Btf3 C1h11orf58 C1h9orf85 C5h1orf210 C7h8orf82 Calm2 Calm3 Calml4 Cggbp1 Churc1 Ciao2a Ciao2b Cib1 Cisd3 Clcnka Clp1
Clpp Cltrn Cmbl Cmc1 Cnn3 Coa5 Cog2 Comt Cops4 Cops6 Cox14 Cox7a2l Cox7b Cpt1a Crb3 Cstb Ctnnal1 Ctnnbl1 Ctsf Ctsh Ctsl Cubn Cul3 Cx3cl1 Cyp2c6
Cyp2e1 Cyp3a23-3a1 Dab2ip Dapk1 Dcn Decr1 Diaph1 Dio1 Dis3l Dnajc15 Dnpep Dpp7 Dpyd Dsp Dus1l Dusp11 Dusp2 Echdc2 Eef1b2 Eif2s1 Eif3g Eif3h Eif4a1 Eif5 Elmo2
Emc2 Ephx2 Erlin1 Ezr Fabp1 Fahd2a Fbxo9 Fcf1 Fgf9 Fmc1 Fmo1 Fn3k Folr1 Fst Ftcd Fth1 Fuca1 Fuom Gadd45a Gal Gbe1 Gc Gclc Gda Gdi2
Glb1 Glyatl2 Gnmt Gnpnat1 Gnptg Gpx2 Gpx3 Grhpr Grpel1 Gss Gsta2 Gsta3 Gstp1 Gstt3 Hacl1 Hadh Hbs1l Hddc2 Herpud1 Hmga2 Hp Hprt1 Hrg Hspa8 Hspe1
Iah1 Idh3g Inhbe Inmt Itm2c Jak3 Kcna2 Kgd4 Khk Kifc1 Lamtor2 Laptm4b Ldhal1 Lhpp Lmbrd1 LOC494529 LOC685548 LOC690109 Lrpprc Ltap1 Macrod1 Manf Mat2b Mfn2 Mgmt
Mif Mrpl11 Mrpl15 Mrpl16 Mrpl28 Mrpl30 Mrpl43 Mrps23 Mrps35 Mrps5 Mrps7 Mrps9 Msl2 Msrb1 Mtarc2 Napg Ncbp1 Ndufa5 Ndufb11 Nedd4 Nfib Nit1 Nlgn2 Nme1 Nomo1
Nptxr Nr1h4 Nsmaf Ntmt1 Odc1 Ogfrl1 Osgin1 Pah Paxx Pbld1 Pdcd2 Perp Pfdn1 Pgcka1 Pklr Pld2 Plpbp Ppp1r1a Prdx1 Prelid1 Prodh1 Prodh2 Prpsap2 Prss8 Psma2
Psma5 Psmb3 Psmd4 Ptcd3 Pyroxd2 Rarres2 Rbp1 RGD1561181 RGD1564906 Rhoc Rnls Rnpep Rpl10 Rpl12 Rpl21 Rpl23 Rpl32 Rpl6 Rpp14 Rps11 Rps15 Rps19 Rps20 Rps6 Sar1b
Sat2 Sctr Sdhb Sec11a Septin4 Serpina10 Serpina3c Serpini2 Sertad1 Sf3b2 Slc22a1 Slc22a18 Slc25a33 Slc25a4 Slc35b3 Slc44a4 Slc6a18 Slc7a7 Slx4 Smim8 Snx5 Sod2 Spats2 Spp2 St3gal6
Sult1e1 Dst Tacr1 Tarbp2 Tbca Tbce Tcp1 Tff3 Timm13 Tle5 Tmed7 Tmem147 Tmem252 Tmlhe Tnfsf12 Trap1 Tst Txn1 Txnip Ube2b Ube2z Ubl3 Ufsp2 Ugdh Unc50
Urod Use1 Usp3 Usp40 Vdac3 Vkorc1 Vps29 Washc3 Wdr11 Wtap Yrdc Ythdf1 Zeb1 Zfp36l1 Zfyve21

Down-regulated or lower (285):
Acta2 Smad5 Ctsd Tubb4b Egf Wsb2 Pdk2 Rps17 S100a4 Akr1b1 Cela1 Gk Lamp1 Hsd11b2 Abhd14b Timm8a1 Rpl29 Sgta Rab11b Rangrf Pcbp1 Rfc1 Tmem256 Pgk1 Smpd1
Ldhb Tubb5 Src LOC103690178 Copz1 Hcfc1r1 Cryz Cpq Ip6k1 Rmnd5a Wdr83os Selenow Espn Trappc6a Cavin1 Pgam1 Coq3 Depp1 Psat1 Araf Pnpla2 Trak1 Srsf5 Stard10 Tmed9
Rexo2 Guk1 Rida Slc25a10 Nqo1 Slc29a3 Slc38a3 Amfr Slc48a1 Pccb Etnk1 Atp5mc2 Eef1g Acads H1f0 Sult1c2a Tpt1 Hoga1 Cept1 Mfn1 Papss2 Cox5a Atp6v1f Lamtor4 Ran
Nedd8 Ggh Anxa5 Raly Trim28 Dpp4 Atp1b1 Kank1 Slc4a2 Usp5 Rnf5 Oxa1l Psmg1 Furin Bcas2 Rap1gap Vdac2 Mpnd Dhrs11 Sh2b1 Chpt1 Pafah1b1 Psmb4 Spp1 Ndufa3
Wbp2 Uqcrh Jup Ahcy Tsc22d1 Atp6ap2 Slc37a4 Gabarap Nid2 PTHR1 Popdc2 Xylb Dcxr Selenop Ndufb7 Cops9 Arhgdib Prph Hspa2 Suclg1 Abca2 Fbln5 C10h5orf15 Psmd2 Atp5mc1
Slc7a12 Tmem183a Rfk Pck1 RT1-Da Hnrnpf Atp5f1d Bckdk Eln Plau Gamt Dohh Fads1 Edf1 Mrfap1 Ccn2 G6pc1 Tyrobp Eci3 Tspan3 Clta Id2 Slc25a3 Pgrmc1 Slc4a4
Dnd1 Galnt11 Nnt Cd74 Exosc4 Chst10 Ppp1cc Gatm Mgp Hmgb1 Nrep Plekhb2 Slc6a8 Aspa Camk2n1 G0s2 Tpcn1 Atp5mf Fah Stmn1 Fam120a Defb1 Zc3h15-ps3 Kmt2b Fmo3
Umod Ppp2r1b Epcam Tagln Sdhd Kdelr1 Myh9 Lrp2 Tpm4 Etfb Immt Tln1 Kiaa1191 Ybx1 Grn Phldb1 Ephx1 Col4a1 Nudt4 Acy1 Septin2 Dstn Gclm Rab29 Cbx6
Itgb1 Hao2 Atp5mc3 Serp1 Micos10 Calb1 Rpl35a Zfp638 Sparc Cfl1 Cycs Slc22a12 Ndrg1 Slc38a2 Skap2 Psme1 Lypla1 Sert1 Acadm Apoo Mbd3 Bach1 Sdcbp Ywhah Ndfip1
Isoc2b Samm50 Mpp1 Echs1 Mpst Ewsr1 Tmbim6 Nme2 Atp5f1a Txndc15 Akt1 Hk1 Cuta Maf Pdia3 Cnpy3 Pts Lyz2 Zfx Agpat1 Eef2 Fbp1 Pabir1 Pacc1 Hmgn1
Macroh2a1 Flna Cbs Cryab Ibsp Sostdc1 Hibadh Ndufb10 P4hb LOC100910973 Glul Isyna1 Igfbp5 Snx3 Esam Ppp2cb Tuba1b Akr1a1 Slco1a1 Cth RT1-DMb Apcs Cotl1 Ndufs6 Sub1
Slc3a1 Cdkn1c Swi5 Ctbp1 Ak3 C1qbp Pmpca Ninj1 Csrp1 Ppp1r1b
